BRD-K33272502_DG-041_SW620_6.0_h_40.0_um
Homo sapiens, Harmonizome dataset LINCS L1000 CMAP Signatures of Differentially Expressed Genes for Small Molecules

Set type: small molecule perturbation
Association: gene-small molecule associations by differential expression of gene following small molecule perturbation
Measurement: gene expression by L1000 assay

Increased expression (193):
1060P11.3 ACBD3 ADAM12 ADAMTS1 ADM ALDH1A3 AMOTL2 ANXA1 ANXA3 AOX1 AREG ARHGEF2 ARID5B ASNS ATF3 ATF4 BACH1 BHLHE40 BPGM BTG1 CARS1 CAV1 CAV2 CCN1 CCN2
CCN3 CCN5 CCNG2 CCNL1 CD24 CD55 CEACAM6 CEBPB CEP57 CHAC1 CLGN CSGALNACT2 CSTA CTH DDIT3 DDIT4 DDX21 DNAJB1 DNAJB9 DNAJC6 DSP DST DUSP1 DUSP10 DUSP5
EGR1 EGR2 EGR3 EIF1 EIF2AK3 EIF5A EMP1 EREG FHL2 FOS FOSB FOSL1 FOSL2 FOXO1 FST GABRP GADD45A GADD45B GARS1 GEM GPR87 GPRC5A H1-0 H1-2 H2AC6
HBEGF HBP1 HERPUD1 HMGCS1 IER3 IFRD1 INHBE IRS2 JMJD1C JUN JUNB JUND JUP KDM6B KLF10 KLF4 KLF5 KLF7 KLF9 KLHL24 KRT14 KRT16 KRT17 KRT5 KRT6A
KRT6B KRT7 KRT81 KYNU LAMB3 LDLR MAFF MAP1LC3B MAP7 MCL1 NEAT1 NFIL3 NIBAN1 NR1D2 NR4A1 NR4A2 NR4A3 NRIP1 PER1 PHLDA1 PHLDA2 PICALM PLAU PMAIP1 PNRC1
PPARG PPP1R15A PRSS23 PSAT1 PTHLH PTP4A1 RABGGTB RAD23B RHOB RIOK3 RIPK2 RND3 RPL10 S100A14 S100A2 S100P SELENOP SEMA3C SERPINB1 SERPINB5 SERPINE1 SF1 SFN SIK1 SIK3
SLC38A1 SLC38A2 SLC3A2 SLC7A1 SLC7A5 SMAD3 SOX9 SPRR1A SPRR1B SQSTM1 STC2 TAF1D TARS1 TBX3 TGIF1 THBS1 THBS2 TMEM135 TMEM267 TNC TNFAIP3 TNFRSF10B TNFRSF12A TOB1 TP63
TRIB1 TRIB3 TSC22D1 TUFT1 UFM1 UPP1 USP6NL VCL VEGFA ZBTB10 ZBTB38 ZC3H15 ZEB2 ZFAND5 ZFP36 ZFP36L2 ZNF165 ZZZ3

Decreased expression (86):
A2M ABCD3 AKR7A2 ALOX5 ALOX5AP ASRGL1 B3GNT1 BCHE BIRC5 BST2 CCNA2 CCND3 CCNF CD14 CD36 CD93 CDC25A CDCA4 CKLF COL1A2 COL3A1 CXCL14 ECI2 FABP5 FCGRT
FGFR4 FKBP1B FKBP5 FRZB FUCA1 GALNT6 GMFG GNG11 GPX3 GRWD1 HMGA2 HSPA1A ICMT IL1R2 IMPA2 KAZN KLK11 LAGE3 LAMP5 LAPTM4B LRRC17 MARCKSL1 MDK METTL9 MLEC
MSRB1 NELL2 NMT1 NOTCH3 PEBP1 PECAM1 PFN2 PGAM1 PIR PLK1 PSMB8 PTDSS1 PUDP PXMP2 PYCARD RGS5 SAC3D1 SCD SEPTIN8 SIVA1 SLC39A8 SLC46A3 SLC4A4 STMN1 TFDP1
THAP11 TMEM106C TMEM243 TNFSF10 TRIM14 TYROBP UBE2C UCHL1 USP13 WFS1 WIF1
